Top Neuron-Enriched Genes In Humans And Mice PMID29892006
Mus musculus, Enrichr library HDSigDB Mouse 2021

Study: PMID:29892006
Set type: gene signatures collected for Huntington's disease research
Resource: https://www.hdinhd.org/

Genes (970):
Syt16, Chrm3, Htr2a, Ppfia2, Rasgrp1, Rgs7bp, Fam241b, Trpc6, Lancl1, Jakmip2, Tmem130, Ndst4, Sst, Kcnc2, Kcnn2, Prkar2b, Xkr4, Tmem59l, Prkaa2, Rpp25, Ipcef1, Syt1, Caln1, Lingo2, Pnoc,
Fam78b, Rgmb, Gabrg2, Rab3a, Sorcs1, Siah3, Gda, Ndrg3, Scn2a, Gpr22, Ano3, Dcx, Clstn1, Golga7b, Syt13, Meg3, Vwc2, Rab15, Vgf, Ptprt, Tubb4b, Gdap1l1, Drp2, Sox11, Bmp3,
Csrnp3, Gpr12, Rab3b, Nalcn, Wipf3, Ccdc184, Shisa6, Adcyap1, Neto2, Lmo7, Scg5, Cacna2d3, Ptchd4, Faim2, Cpne5, Ptprn, Nyap2, Nrxn1, Hspa4l, Tmem25, Stk32b, Cep170b, Syn3, Hmgb3, Mme,
Ddx25, Cracd, Bsn, Jph3, Epha3, Galnt13, Tmem196, Phyhip, Ablim3, Pcsk2, Nbea, Cdh18, Gng3, Grik1, Mrap2, B4galt6, Rims3, Fbxo41, Sh3bgrl2, Sybu, Pnma2, Clstn3, Hapln1, Shisa7, Usp29,
Vip, Clstn2, Ankrd55, Pkia, Celf5, Gucy1b1, Ypel4, Stxbp5l, Syt14, Flrt2, Prrg3, Bag4, Grm5, Fgf12, Prox1, Hpcal4, Cdh13, Svop, Prkcb, Htr2c, Pitpnm3, Cdh7, Slc6a1, Slc44a5, Ywhag,
Pcdh11x, Tubb3, Unc79, Syngr3, Adam23, Kcnj9, Cpeb3, Grem2, Grip2, Enc1, Actl6b, Cpne4, Mdga2, Mmp16, Angpt1, Arhgap20, Thrb, Slitrk4, Magel2, Camta1, Slc25a12, Cdh8, Frmd3, Ica1l, Me3,
Scn2b, Ap1s2, Ldb2, B3galnt1, Slc17a8, Lypd6b, Plcb1, Htr5a, Cdkl5, Gprin1, Rab6b, Kcnb2, Syn2, Aff2, Nap1l2, Aak1, Dpysl4, Serpini1, Ajap1, Igfbp5, Spock1, Fstl4, Gap43, Scn7a, Atrnl1,
Atp6v1g2, Camk2b, Scg2, Kif5c, Resp18, Cyb561, Kcnj3, Gpr83, Bicd1, Ttc3, Celf6, Wdr47, Slc4a10, Nap1l5, Cend1, Scn9a, Gnai1, Dcc, Samd12, Fut9, Miat, Tusc3, Ank1, Dusp14, Anks1b,
St8sia3, Dach2, Grm1, Cyp4x1, Tmem63c, Celsr2, B4galnt1, Map1b, Basp1, Sdk2, Nrsn2, Dgke, Tiam2, Vsnl1, Necap1, Mapk10, Bdnf, Tmtc1, Ids, Slc38a1, Gspt2, Fhod3, Lrrtm3, Igsf3, Lonrf2,
Ccn3, Jakmip1, Pclo, Ralyl, Dlx2, Dpp6, Pde1a, Fbxl16, Kit, Calm2, Asic2, Ccdc136, Kcnip4, Rspo2, Iqsec3, Dusp26, Map3k9, Th, Sphkap, Camk2a, Gabra3, Snca, Slc4a3, Lrrtm4, Tmem151b,
Slc35f3, Fxyd6, Cbln4, Crh, Lgi2, Arhgap44, Sgtb, Gucy1a2, Xk, Napb, Uchl1, Ap3b2, Khdrbs3, Dnajc6, Kcnh1, Pgbd5, Snap25, Nell2, Inpp5f, Slc17a6, Tmem35a, Nap1l3, Pygo1, Arnt2, Plppr4,
Thy1, Kcnab2, Spock3, Oxct1, Epha6, Gabra2, Slit2, Robo2, Dok6, Col11a1, Ark2c, Cpne7, Clvs1, Trank1, Ryr2, Klhl29, Syt5, Prmt8, Neurod6, Agbl4, Khdrbs2, Septin3, Rps6ka6, Cacng2, Sgip1,
Slitrk1, Pak1, Atp2b1, Gdap1, Mark1, Map6, Pknox2, Oprk1, Il1rapl1, Scn8a, Mblac2, Abat, Tbc1d9, Gfra2, Nmnat2, Caly, Srsf12, Prlhr, Ss18l1, Lhx6, Necab1, Efna5, Sez6l2, Dmtn, Garnl3,
Cgn, Pcsk1, Kalrn, Pthlh, Pgap4, Mdh1, Grip1, Mlip, Slc2a3, Trim66, Adarb1, Lrfn5, Clip3, Cyria, Strbp, Klhl13, Diras1, Sstr2, Slc41a2, Zcchc12, Brinp1, Hs6st3, Ripor2, Slc22a17, Mllt11,
Dclk1, Minar1, Pde10a, Rbm24, Hs6st2, Reln, Adcy1, Lratd1, Rbfox3, Cnr1, Rit2, Sv2c, Cacng3, Ccser1, Kcnk1, Arl4c, Mal2, Stxbp1, Slitrk3, Erc1, Cntn3, Mpped1, Tbr1, Chn1, Pdp1,
Gpr26, Crmp1, Gprasp1, Ndst3, Plcxd3, Epha5, Kcnab1, Zbtb16, Bend4, Paqr9, Slc6a15, Plxna4, Srrm4, Slc5a7, Insyn2a, Grin2b, Coch, Rasd2, Rab11fip4, Slc10a4, Tro, Rbms3, Shisa9, Aff3, Ppp3cb,
Cdkl2, Rasgef1a, Atp1b1, Cacna1b, Nwd2, Vat1l, Cacna2d1, Olfm1, Ndn, Cit, Prkce, Fndc9, Sorcs3, Fras1, Rtn3, Micu3, Galnt17, Calb2, Ina, Syt4, Ccsap, Arx, Npy1r, Htr3a, Nptx1,
Gpm6a, Cdh10, Amer3, Kcns2, Cacna2d2, Unc80, Pfn2, Olfm3, Lmtk2, Dnm3, Nhlh2, Ahi1, Kctd8, Pcp4l1, Snrpn, Cntnap3, Nol4, Kcnip2, Grm7, Dner, Tox3, Dkk3, Rasgrf1, Slc16a7, Dapk1,
Ssx2ip, Adra1a, Smim17, Smim18, Ankrd45, Nos1ap, Igf1, Cntn1, Rab27b, Cnksr2, Wdr17, Negr1, Nrg3, Slc35f4, Sult4a1, Sncb, Rgs17, Rtn1, Plcb4, Vstm2a, Hmgcll1, Gabrb2, Nrsn1, Pcdh18, Cdk5r1,
Zwint, Dgkg, Cdh9, Snx10, Creg2, Oxr1, Hrk, Grin3a, Pcdh8, Cx3cl1, Snhg11, Tceal5, Tub, Ntrk3, Plekha5, Pdyn, Ak5, Tenm4, Grpr, Nefm, Peg3, Galnt14, Slc6a17, Plxnc1, Lmo3,
Smarca1, Scn3b, Mef2c, Frrs1l, Elavl4, Grin2a, Rgs8, Grin1, Gria4, Csmd1, Plekha6, Rundc3b, Nkrf, Pcdhac2, Runx1t1, Sytl5, Hcn1, Acot7, Slitrk5, Nudt10, Slc32a1, Rab9b, Tagln3, Slc35f1, Kcnq5,
Fstl5, Elovl4, Dgkb, Cyp46a1, Rspo3, Cdr1, Cplx2, Ube2ql1, Glra2, Tenm2, Sema4f, Slc16a14, Syt7, Fgf13, Rxfp1, Foxg1, Lhfpl4, Scrn1, Nrn1, Rims2, Rnf157, Akap6, Ttc9, Kcnd3, Cdk14,
Erich3, Prkar1b, Npas4, Kifap3, Tspan13, Trpc5, Cpne6, Ica1, Dlg2, Fbxw7, Bmerb1, Hs3st5, Syn1, Trim67, Bend6, Sema3c, Ankrd34a, Map2, Tmem178b, Kcnb1, Myt1l, Fgf14, Nrip3, Slc25a4, Kcnmb2,
Ppp2r2c, Bhlhe22, Kcnv1, Lancl3, Susd4, Myo5a, Steap2, Lrp11, Bex1, Add2, Npy2r, B3galt2, Epha10, Elmod1, Pth2r, Scn1a, Thsd7a, Fbxl2, Ociad2, Dlx6, Ptpn3, Cacna1a, Cacna1c, Dscam, Enpp5,
Fat3, Stmn1, Ank3, Dlgap1, Scn3a, Slc24a3, Rimbp2, Gabrb3, Erc2, Scai, Fam81a, Dpysl5, Mid2, Ptpn5, Ncdn, Snap91, Lin7a, Hspa12a, Unc13a, Shank2, Eno2, Crhbp, Dock3, Gas7, Gfod1,
Syp, Ndrg4, Cadm3, Gpr158, Col19a1, Astn1, Hdac9, Macrod2, Sp9, Jakmip3, Rasgrf2, Sez6, Kctd16, Slc7a14, Sorbs2, Cbln2, Prepl, Chl1, Usp13, Tac1, Itga8, Abca5, Nlgn1, Hook1, Ephb6,
Akap5, Cers6, Dlg3, Gprasp2, Hcn4, Cacnb4, Dpp10, Sobp, Lrrtm1, Sh3gl2, Tacr1, Mical2, Pnck, Kif3a, Osbpl6, Rgs6, Chrnb2, Eef1a2, Zc2hc1a, Dnm1, Faxc, Atl1, Rims1, Lrch2, Npy,
Rragd, Ache, Kcnc1, Lrrc7, Mtmr7, Cck, Gnal, Trmt9b, Chga, Ppfia4, Nsf, Pak3, Bex6, Trim9, Tubb2a, Ppm1e, Arhgap36, Epha4, Sv2a, Gng2, Prune2, Nxph1, Syngr1, Myo16, Pgm2l1,
Lysmd4, Sema3a, Reps2, Hdgfl3, Cxcl14, Krt222, Nefl, Tubb2b, Armcx4, Pam, Fam169a, Ksr2, Klc1, Bcat1, Stx1b, Celsr3, Gria3, Pla2g4e, Magee1, Cfap69, Reep1, Gabbr2, Sidt1, Galntl6, Asxl3,
Nt5dc3, Jph4, Rnd3, Cdh12, Glrb, Cacna1e, Gabra5, Klhl1, Nr2f2, Atp2b3, Tmem169, Kcna3, Amigo1, Mapt, Fnbp1l, Rph3a, Camk4, Sntg1, Ndnf, Cnrip1, Gria2, Atp6v1a, Adam22, Lgi1, Edil3,
Thsd7b, Rnf112, Ppargc1a, Tenm1, Clvs2, Abcc8, Camk1g, Got1, Cntnap4, Wasf1, Erbb4, Grik2, Entpd3, Cntn5, Elapor1, Slc9a6, Celf3, Cxxc4, Nos1, Epha7, Gpr149, Vamp2, Gria1, Gabrg3, Pde2a,
Grm8, Parm1, Kcna4, Csmd3, Rbfox2, Cntnap2, Magee2, Atp2b2, Lamp5, B3galt1, Osbpl3, Plppr5, Tnfaip8l3, Kcnq2, Cyfip2, Slc8a3, Gabra4, Nxph2, Zdbf2, Arpp21, Grm2, Lrrc4c, Mtus2, Kif21a, Sgsm1,
Gprin3, Chgb, Cacng5, Celf4, Pde1b, Ptprr, Marchf4, Sp8, Pld5, Fgf9, Elavl3, Sertm1, Ano5, Eml5, Usp11, Sh2d5, Vldlr, Disp2, Ncald, St8sia5, Chrm2, Itgbl1, Amph, St6galnac5, Slc25a14,
Chd5, Zmat4, Col25a1, Sez6l, Calm3, Ppp2r2b, Slc12a5, Kcnma1, Srgap3, Nipsnap1, Atp1a3, Septin6, Wscd2, Adarb2, Dpysl3, Cadps, Tmem132b, Cap2, Diras2, Tuba4a, Vwc2l, Trpc4, Rnf150, Nell1, Fam135b,
Robo1, Trhde, Gabra1, Gad1, Synpr, Ptprn2, Flrt3, Neto1, Syt6, Sprn, Gad2, Gabrb1, Asns, Atcay, St8sia2, Srrm3, Fndc5, L1cam, Lrrc3b, Tspyl4, Tmx4, Ryr3, Kcnip1, Slit1, Syt17,
Ptchd1, Stmn2, Mgat4c, Cxadr, Rcan2, Tmem200a, Cnnm1, Crym, Tuft1, Nptxr, Kcnab3, Slc24a2, Armcx1, Rbfox1, Tceal3, Rgs4, Vash2, Sv2b, Kcnd2, Adcy8, Mctp1, Cd200, Gpr176, Penk, Hpca,
Dzank1, Kcnq3, Slc2a13, Gnb5, Elavl2, Nhs, Slc4a8, Kcnj6, Gpr137c, Gng4, Camkv, Kif5a, Map9, Pacsin1, Map7d2, Dab1, Cacnb2, Homer2, Unc5d, Tbc1d30, Opcml, Calb1, Dlx1, Atp8a2, Frmpd3,
Tafa2, Hecw1, Hecw2, Cacna1d, Cds1, Lhfpl5, Dlx5, Fam110b, Kcnt2, Trim37, Smim13, Lrrtm2, Rab3c, Stmn3, Ube2v2, Ppargc1b, Mapk8ip2, Cplx1, Kcnh7, Fabp3, Nrxn3, Syndig1l, Ric3, Ywhah, Adcy2,
Cntn4, Nrep, Nptx2, Tenm3, Plch1, Cnih3, Dync1i1, Kcnt1, Lsamp, Frmpd4, Sel1l3, Rgs7, Slc17a7, Ap3m2, Pcp4, Unc5a, Plcxd2, Bcl11a, Rusc1, Bcl11b
